# CRCGN009_HEPG2_24H:I21

Organism: Homo sapiens
Source: Harmonizome dataset Carcinogenome Chemical Perturbation Carcinogenicity Signatures
Set type: small molecule perturbation
Association: gene-small molecule perturbation associations by differential expression of gene following small molecule perturbation
Measurement: gene expression by L1000 assay

n-(2-bromo-2-ethylbutanoyl)urea 5.06 um perturbation at 24 h in HEPG2 (Carcinogenome)

Increased expression (57):
- P4HTM (prolyl 4-hydroxylase, transmembrane)
- INPP4B (inositol polyphosphate-4-phosphatase type II B)
- PPARG (peroxisome proliferator activated receptor gamma)
- UBQLN2 (ubiquilin 2)
- GPER1 (G protein-coupled estrogen receptor 1)
- RPL39L (ribosomal protein L39 like)
- CCDC92 (coiled-coil domain containing 92)
- NOTCH1 (notch receptor 1)
- HLA-DMA (major histocompatibility complex, class II, DM alpha)
- E2F2 (E2F transcription factor 2)
- TRIM13 (tripartite motif containing 13)
- HOXA10 (homeobox A10)
- AMDHD2 (amidohydrolase domain containing 2)
- SYNE2 (spectrin repeat containing nuclear envelope protein 2)
- EPHB2 (EPH receptor B2)
- ABHD4 (abhydrolase domain containing 4, N-acyl phospholipase B)
- ABCC5 (ATP binding cassette subfamily C member 5)
- EPHA3 (EPH receptor A3)
- LPAR2 (lysophosphatidic acid receptor 2)
- IL1B (interleukin 1 beta)
- CCL2 (C-C motif chemokine ligand 2)
- UBE2A (ubiquitin conjugating enzyme E2 A)
- TRAM2 (translocation associated membrane protein 2)
- STIMATE (STIM activating enhancer)
- CHN1 (chimerin 1)
- TRAPPC2L (trafficking protein particle complex subunit 2L)
- VSX1 (visual system homeobox 1)
- TIMM9 (translocase of inner mitochondrial membrane 9)
- HOXA11 (homeobox A11)
- TAC4 (tachykinin precursor 4)
- SRC (SRC proto-oncogene, non-receptor tyrosine kinase)
- NFATC4 (nuclear factor of activated T cells 4)
- TGFBR2 (transforming growth factor beta receptor 2)
- LHX5 (LIM homeobox 5)
- KLHL1 (kelch like family member 1)
- SF3B4 (splicing factor 3b subunit 4)
- LSM2 (LSM2 homolog, U6 small nuclear RNA and mRNA degradation associated)
- DGKH (diacylglycerol kinase eta)
- PSPN (persephin)
- CCL24 (C-C motif chemokine ligand 24)
- ZBTB32 (zinc finger and BTB domain containing 32)
- ICAM1 (intercellular adhesion molecule 1)
- MMP17 (matrix metallopeptidase 17)
- ITGAE (integrin subunit alpha E)
- SSTR5 (somatostatin receptor 5)
- UTP11 (UTP11 small subunit processome component)
- MEST (mesoderm specific transcript)
- COPS7A (COP9 signalosome subunit 7A)
- PDCD1 (programmed cell death 1)
- GNG10 (G protein subunit gamma 10)
- CERS1 (ceramide synthase 1)
- TBC1D31 (TBC1 domain family member 31)
- BUB1B (BUB1 mitotic checkpoint serine/threonine kinase B)
- SORBS1 (sorbin and SH3 domain containing 1)
- ACAN (aggrecan)
- PXMP2 (peroxisomal membrane protein 2)
- MATN4 (matrilin 4)

Decreased expression (35):
PCNA, LDHD, HERPUD1, NT5DC2, GNAS, CCNB2, TLR4, TRIB3, KDM3A, RPS4Y1, C2CD5, TARBP1, CDC25B, IARS2, SUPV3L1, SNX11, CPSF4, CHMP4B, IDH1, EGF, ZMIZ1, PECR, CSK, HMGCS1, PHF21A,
HYOU1, SIRT1, PRSS3, ERBB2, TNFRSF21, LGMN, BTBD3, PRSS21, ST6GALNAC2, DNAJA3
